# meptazinol

Organism: Homo sapiens
Source: DSigDB
Evidence: expression signature from Connectivity Map microarrays

Up in HL60 cells (11):
ANXA8 ANXA8L1 AXL CD9 ENPP2 GJA1 HOPX IL24 LAT SPINK2 TMEM158

Down in PC3 cells (7):
DHX9 LINC00273 MCM9 NUCKS1 PICALM RAB2A VDAC3

Up in PC3 cells (1):
CHI3L1
